Organism: Homo sapiens
Source: Enrichr library LINCS L1000 Chem Pert
Set type: genes differentially expressed after treatment with a drug or compound
Resource: https://clue.io/

Up-regulated or higher (60):
ALDOB, ERGIC3, SYNGR3, CEP97, LYRM1, RPAP1, VAMP2, ERG, CDH15, ERLIN1, AIMP1, CASKIN2, SZRD1, BMP8A, NOC2L, PROS1, SH3BP5, SLC35F6, COL1A1, AASS, NR0B2, CYLD, PTK2B, FAM149B1, CXCR1,
ALOX5AP, KCND3, B3GALT1, NR0B1, LOC100170939, CCL5, EP300, FUT1, TP53, ABCA1, CDHR1, SMG7-AS1, TMEM258, PMAIP1, FAM234B, CLN3, LMO4, CANT1, CD81, PMM2, GAPDH, FBL, DNASE1L1, AMZ2, CD40,
RNF34, INVS, EDEM3, BNC2, METTL4, CHRNG, AAGAB, DMAC2L, ANKRD12, PHGDH

Down-regulated or lower (31):
- COL10A1 (collagen type X alpha 1 chain)
- NPR2 (natriuretic peptide receptor 2)
- DDAH1 (dimethylarginine dimethylaminohydrolase 1)
- CCNC (cyclin C)
- CPOX (coproporphyrinogen oxidase)
- CHML (CHM like Rab escort protein)
- HTR2C (5-hydroxytryptamine receptor 2C)
- ATXN10 (ataxin 10)
- COL16A1 (collagen type XVI alpha 1 chain)
- TRAPPC6A (trafficking protein particle complex subunit 6A)
- EID1 (EP300 interacting inhibitor of differentiation 1)
- AKR1C1 (aldo-keto reductase family 1 member C1)
- PHC1 (polyhomeotic homolog 1)
- PPIA (peptidylprolyl isomerase A)
- NOLC1 (nucleolar and coiled-body phosphoprotein 1)
- TRAM2 (translocation associated membrane protein 2)
- AURKA (aurora kinase A)
- CD24 (CD24 molecule)
- CDKN2D (cyclin dependent kinase inhibitor 2D)
- DPT (dermatopontin)
- GPR161 (G protein-coupled receptor 161)
- ITGBL1 (integrin subunit beta like 1)
- RADX (RPA1 related single stranded DNA binding protein, X-linked)
- CAPNS1 (calpain small subunit 1)
- INHBE (inhibin subunit beta E)
- NRP1 (neuropilin 1)
- AKT1 (AKT serine/threonine kinase 1)
- CAPRIN1 (cell cycle associated protein 1)
- NRCAM (neuronal cell adhesion molecule)
- PPFIBP2 (PPFIB scaffold protein 2)
- KCNA2 (potassium voltage-gated channel subfamily A member 2)

Gene set: CPC006 HCC515 24H-BRD-K52075040-44.4
